Decitabine_Hs 766T
Homo sapiens, Harmonizome dataset Tahoe Therapeutics Tahoe 100M Perturbation Atlas

Decitabine perturbation in Hs 766T cell line (Tahoe Therapeutics)

Set type: drug perturbation
Association: gene-drug perturbation associations by differential expression of gene following drug perturbation
Measurement: gene expression by RNA-seq

Increased expression (100):
- FLNB (filamin B)
- PLEC (plectin)
- MYH9 (myosin heavy chain 9)
- AHNAK (AHNAK nucleoprotein)
- LOC112694756 (uncharaterized LOC112694756)
- FLNA (filamin A)
- H1-0 (H1.0 linker histone)
- RPL3 (ribosomal protein L3)
- KRT17 (keratin 17)
- TMSB4X (thymosin beta 4 X-linked)
- MSN (moesin)
- NAMPT (nicotinamide phosphoribosyltransferase)
- MYOF (myoferlin)
- BCL2L1 (BCL2 like 1)
- EZR (ezrin)
- TRIO (trio Rho guanine nucleotide exchange factor)
- TNIP1 (TNFAIP3 interacting protein 1)
- OGA (O-GlcNAcase)
- HSPA5 (heat shock protein family A (Hsp70) member 5)
- MACF1 (microtubule actin crosslinking factor 1)
- APP (amyloid beta precursor protein)
- HDLBP (high density lipoprotein binding protein)
- SMAD3 (SMAD family member 3)
- KIAA1217 (KIAA1217)
- FOXO1 (forkhead box O1)
- ANLN (anillin, actin binding protein)
- POLR2A (RNA polymerase II subunit A)
- CTNND1 (catenin delta 1)
- SLC6A6 (solute carrier family 6 member 6)
- NCOR2 (nuclear receptor corepressor 2)
- EPHA2 (EPH receptor A2)
- GPRC5A (G protein-coupled receptor class C group 5 member A)
- ANKRD33B (ankyrin repeat domain 33B)
- EEF2 (eukaryotic translation elongation factor 2)
- LAMC1 (laminin subunit gamma 1)
- HOOK2 (hook microtubule tethering protein 2)
- ARRDC3 (arrestin domain containing 3)
- RIN2 (Ras and Rab interactor 2)
- CEMIP (cell migration inducing hyaluronidase 1)
- CD59 (CD59 molecule (CD59 blood group))
- DOCK5 (dedicator of cytokinesis 5)
- PPIA (peptidylprolyl isomerase A)
- PHLDB2 (pleckstrin homology like domain family B member 2)
- APLP2 (amyloid beta precursor like protein 2)
- BLCAP (BLCAP apoptosis inducing factor)
- NAV2 (neuron navigator 2)
- DHRS3 (dehydrogenase/reductase 3)
- ITGA6 (integrin subunit alpha 6)
- ITGA2 (integrin subunit alpha 2)
- SEPTIN9 (septin 9)
- ITGA3 (integrin subunit alpha 3)
- ARL6IP1 (ARL6 interacting reticulophagy regulator 1)
- MYO10 (myosin X)
- EPB41L1 (erythrocyte membrane protein band 4.1 like 1)
- EIF4H (eukaryotic translation initiation factor 4H)
- GOLGA2 (golgin A2)
- EHBP1L1 (EH domain binding protein 1 like 1)
- B4GALT5 (beta-1,4-galactosyltransferase 5)
- PLAT (plasminogen activator, tissue type)
- CEP250 (centrosomal protein 250)
- ETS1 (ETS proto-oncogene 1, transcription factor)
- PODXL (podocalyxin like)
- OGT (O-linked N-acetylglucosamine (GlcNAc) transferase)
- ITCH (itchy E3 ubiquitin protein ligase)
- KDM3A (lysine demethylase 3A)
- NCOA3 (nuclear receptor coactivator 3)
- CUL4B (cullin 4B)
- RASA3 (RAS p21 protein activator 3)
- HSD17B2 (hydroxysteroid 17-beta dehydrogenase 2)
- SDC4 (syndecan 4)
- ARFGEF2 (ARF guanine nucleotide exchange factor 2)
- CAVIN1 (caveolae associated protein 1)
- HSP90AB1 (heat shock protein 90 alpha family class B member 1)
- ESYT2 (extended synaptotagmin 2)
- DYNC1H1 (dynein cytoplasmic 1 heavy chain 1)
- SLC45A4 (solute carrier family 45 member 4)
- MARCHF6 (membrane associated ring-CH-type finger 6)
- ITGB1 (integrin subunit beta 1)
- RAB14 (RAB14, member RAS oncogene family)
- MAP4K4 (mitogen-activated protein kinase kinase kinase kinase 4)
- ARGLU1 (arginine and glutamate rich 1)
- RBM39 (RNA binding motif protein 39)
- BCAR3 (BCAR3 adaptor protein, NSP family member)
- ARHGAP23 (Rho GTPase activating protein 23)
- CAPRIN2 (caprin family member 2)
- ACTN4 (actinin alpha 4)
- CTNNA1 (catenin alpha 1)
- AHNAK2 (AHNAK nucleoprotein 2)
- NUMA1 (nuclear mitotic apparatus protein 1)
- KLF7 (KLF transcription factor 7)
- CSDE1 (cold shock domain containing E1)
- MEGF6 (multiple EGF like domains 6)
- PGK1 (phosphoglycerate kinase 1)
- PJA2 (praja ring finger ubiquitin ligase 2)
- BHLHE40 (basic helix-loop-helix family member e40)
- ARHGAP29 (Rho GTPase activating protein 29)
- MCL1 (MCL1 apoptosis regulator, BCL2 family member)
- SERINC3 (serine incorporator 3)
- UBR4 (ubiquitin protein ligase E3 component n-recognin 4)
- EMP1 (epithelial membrane protein 1)

Decreased expression (100):
CD55, TIMP3, GAPDH, PDE4D, DPYD, LMO7, FTH1, RPS8, POTEF, IL1RAPL1, RPS6, MT2A, PDLIM5, PPDPF, B2M, ALCAM, HSP90AA1, IFITM3, RPS19, RPLP1, TMSB10, ZSWIM6, FTL, RASAL2, INTS6,
RPS21, RPLP2, RPL35A, RPS13, KCNMA1, HSPG2, RPS25, HERC4, S100A9, ANXA1, MBNL2, KLF5, HMGA1, RABGAP1L, RPS14, EGR1, PLS3, RPS23, IFIT2, HLA-B, GBE1, RPL37A, IFI44L, IFITM1, ADAMTS6,
EFNA5, JMJD1C, RPL34, LRRFIP1, RPL21, RAI14, CALB1, PFN1, RPL31, PALLD, RPL37, IFI27, RPL12, TPT1, ABL2, RPL36, YWHAB, HMGA2, EXT1, IFIT3, LDHA, GOLGB1, RPL11, CNTNAP3, EIF4G3,
ASTN2, RPL28, RPL32, ATF4, GNB1, RPL9, S100A11, RPS27, ABI3BP, MT1E, CAV2, ACTG1, SLC35F3, S100A10, PSMA7, RPS29, RNF217, ATP1B1, RPL39, PTMA, RAB7A, RPS15, MARCKS, NDRG1, RPS27A
